Gene set: CRCGN013_HEPG2_24H:L03
Species: Homo sapiens
Database: Harmonizome dataset Carcinogenome Chemical Perturbation Carcinogenicity Signatures
Description: p-nitroaniline 9.95 um perturbation at 24 h in HEPG2 (Carcinogenome)
Set type: small molecule perturbation
Association: gene-small molecule perturbation associations by differential expression of gene following small molecule perturbation
Measurement: gene expression by L1000 assay

Increased expression (196):
LCN2, EPHB2, RRS1, HLA-DMA, TATDN2, SNAP25, MOK, MSRA, GATA3, DYRK3, P4HTM, MYLK, SLC22A14, HOXA10, CYCS, IKZF1, FCHO1, STXBP2, HLA-DRA, GSTZ1, TBP, JADE2, GPT, CLDN11, GCGR,
HOXA7, GRIP2, IL13, IGFLR1, CYP2A6, SCRN1, PDLIM1, F7, IKBKE, RAD54L2, BCL9, PRR3, TECR, LPO, CPNE7, B3GNT4, YTHDF3, PICK1, OR12D2, ACO1, SH3BP1, MAP6D1, SEMA6C, GNB3, IQGAP1,
ZNF142, SLC12A9, SLC75A1, ABCA2, ABTB2, GDF2, CD3E, CDX1, PCBP4, TPSG1, CCL2, ANKZF1, DENND1C, CLCNKA, LHX5, FIS1, CNTN2, SLC5A5, PMPCA, PCSK7, CDHR1, ALG12, HTR5A, CLK4, SYT2,
ITGAL, MRPS22, CD40LG, AMPD3, PKD2L1, PGLYRP4, ZNF384, PPP2R3C, KRTAP5-2, FBXO31, ZSCAN9, BATF, AQP6, RECQL4, UQCRB, SFMBT1, COL11A2, FMNL1, GDF5, GGCT, ECD, EVL, DPF3, RHBG, ABHD10,
PRB4, CHST8, ATP12A, MVB12B, ESRRG, TRPM2, UBOX5, SYNGR1, INO80D, MAP3K14, CIC, CXCL1, RBM7, EPHB3, FOXH1, FZD2, FES, ROBO3, OR10C1, NELFA, IGF2, RCE1, CDH15, SFRP5, COL6A2,
PPP1R16B, SERPINF2, RAPGEF3, PPIL2, CHCHD7, CEND1, INPP5J, ZAP70, HIVEP3, MYOD1, FXYD1, DRP2, ARSF, PRPF39, MAPKAPK2, CACNA1S, KCNK7, CRH, P2RX5, COL18A1, TSPOAP1, CCNF, GMPPA, CRYGC, ST3GAL1,
UNC93B1, ADAP1, PLAGL1, MGAT5, NTF3, SLC9A5, EFNA3, MED4, AIRE, ALG3, GRHPR, TDP1, CD5L, AQP5, ZNF692, TUBA8, CAMK2N1, MATN1, GGH, CEACAM8, SERPINA4, HSF4, PRB2, EGF, HERC2,
ZNF76, RDH8, GAK, MMP17, CLINT1, KLRB1, CD53, CNTFR, HSD11B2, TRH, LRP3, GPR27, CHRNB2, ANKRD2, CAPN1, IL16, OLFM4, CYP2A7, IDH2, CELSR3, OGDH

Decreased expression (108):
- CNDP2 (carnosine dipeptidase 2)
- ST6GALNAC2 (ST6 N-acetylgalactosaminide alpha-2,6-sialyltransferase 2)
- CRK (CRK proto-oncogene, adaptor protein)
- NGRN (neugrin, neurite outgrowth associated)
- CCNB1 (cyclin B1)
- VAT1 (vesicle amine transport 1)
- NFKBIA (NFKB inhibitor alpha)
- DNM1L (dynamin 1L)
- RRP12 (ribosomal RNA processing 12 homolog)
- DNAJA3 (DnaJ heat shock protein family (Hsp40) member A3)
- IARS2 (isoleucyl-tRNA synthetase 2, mitochondrial)
- ITGB1BP1 (integrin subunit beta 1 binding protein 1)
- CDC20 (cell division cycle 20)
- KDM3A (lysine demethylase 3A)
- ITFG1 (integrin alpha FG-GAP repeat containing 1)
- PPP2R5E (protein phosphatase 2 regulatory subunit B'epsilon)
- XIAP (X-linked inhibitor of apoptosis)
- TLR4 (toll like receptor 4)
- FASTKD5 (FASTK mitochondrial RNA regulator 5)
- HEY2 (hes related family bHLH transcription factor with YRPW motif 2)
- PTPRK (protein tyrosine phosphatase receptor type K)
- ASAH1 (N-acylsphingosine amidohydrolase 1)
- GNAL (G protein subunit alpha L)
- CHIC2 (cysteine rich hydrophobic domain 2)
- ERC2 (ELKS/RAB6-interacting/CAST family member 2)
- SMG1 (SMG1 nonsense mediated mRNA decay associated PI3K related kinase)
- PTPRZ1 (protein tyrosine phosphatase receptor type Z1)
- SLC4A1AP (solute carrier family 4 member 1 adaptor protein)
- TIE1 (tyrosine kinase with immunoglobulin like and EGF like domains 1)
- TLCD3A (TLC domain containing 3A)
- UBE3C (ubiquitin protein ligase E3C)
- ALDH7A1 (aldehyde dehydrogenase 7 family member A1)
- CTNND1 (catenin delta 1)
- SNX11 (sorting nexin 11)
- BFAR (bifunctional apoptosis regulator)
- VANGL1 (VANGL planar cell polarity protein 1)
- RBMS1 (RNA binding motif single stranded interacting protein 1)
- SASH1 (SAM and SH3 domain containing 1)
- RRAGC (Ras related GTP binding C)
- TXNDC9 (thioredoxin domain containing 9)
- WDR13 (WD repeat domain 13)
- ZNF140 (zinc finger protein 140)
- NLGN4X (neuroligin 4 X-linked)
- PHACTR1 (phosphatase and actin regulator 1)
- EFL1 (elongation factor like GTPase 1)
- MSH6 (mutS homolog 6)
- KLF11 (KLF transcription factor 11)
- KIAA0319L (KIAA0319 like)
- RPA4 (replication protein A4)
- CXCL2 (C-X-C motif chemokine ligand 2)
- POMGNT1 (protein O-linked mannose N-acetylglucosaminyltransferase 1 (beta 1,2-))
- ZNF257 (zinc finger protein 257)
- MNT (MAX network transcriptional repressor)
- NR1H3 (nuclear receptor subfamily 1 group H member 3)
- GLOD4 (glyoxalase domain containing 4)
- PRKCZ (protein kinase C zeta)
- ENTREP1 (endosomal transmembrane epsin interactor 1)
- RYR2 (ryanodine receptor 2)
- GUCY1A1 (guanylate cyclase 1 soluble subunit alpha 1)
- RAD17 (RAD17 checkpoint clamp loader component)
- CALCRL (calcitonin receptor like receptor)
- DYNC1I1 (dynein cytoplasmic 1 intermediate chain 1)
- TM7SF3 (transmembrane 7 superfamily member 3)
- SOWAHC (sosondowah ankyrin repeat domain family member C)
- SLC17A5 (solute carrier family 17 member 5)
- MSH2 (mutS homolog 2)
- MARK1 (microtubule affinity regulating kinase 1)
- DGKI (diacylglycerol kinase iota)
- FFAR2 (free fatty acid receptor 2)
- SKIC3 (SKI3 subunit of superkiller complex)
- TAF1B (TATA-box binding protein associated factor, RNA polymerase I subunit B)
- GNS (glucosamine (N-acetyl)-6-sulfatase)
- PARN (poly(A)-specific ribonuclease)
- ANO3 (anoctamin 3)
- HIKESHI (heat shock protein nuclear import factor hikeshi)
- MAGT1 (magnesium transporter 1)
- SREK1IP1 (SREK1 interacting protein 1)
- ACOX1 (acyl-CoA oxidase 1)
- TRIM23 (tripartite motif containing 23)
- GCNT2 (glucosaminyl (N-acetyl) transferase 2 (I blood group))
- MRPL58 (mitochondrial ribosomal protein L58)
- PELI1 (pellino E3 ubiquitin protein ligase 1)
- CSTF2 (cleavage stimulation factor subunit 2)
- KIF4A (kinesin family member 4A)
- SERF1A (small EDRK-rich factor 1A)
- TFCP2 (transcription factor CP2)
- SOAT2 (sterol O-acyltransferase 2)
- MRTFB (myocardin related transcription factor B)
- PCSK5 (proprotein convertase subtilisin/kexin type 5)
- PAM16 (presequence translocase associated motor 16)
- OCLN (occludin)
- RIPK1 (receptor interacting serine/threonine kinase 1)
- MAP2K5 (mitogen-activated protein kinase kinase 5)
- ZFAND5 (zinc finger AN1-type containing 5)
- DAND5 (DAN domain BMP antagonist family member 5)
- NR2C2 (nuclear receptor subfamily 2 group C member 2)
- TSR1 (TSR1 ribosome maturation factor)
- NSG1 (neuronal vesicle trafficking associated 1)
- OPA3 (outer mitochondrial membrane lipid metabolism regulator OPA3)
- SPRR1B (small proline rich protein 1B)
- PCYOX1 (prenylcysteine oxidase 1)
- DNAJC10 (DnaJ heat shock protein family (Hsp40) member C10)
- SLC38A2 (solute carrier family 38 member 2)
- NME6 (NME/NM23 nucleoside diphosphate kinase 6)
- PRPSAP2 (phosphoribosyl pyrophosphate synthetase associated protein 2)
- TXK (TXK tyrosine kinase)
- CYB5A (cytochrome b5 type A)
- HEY1 (hes related family bHLH transcription factor with YRPW motif 1)
